Organism: Homo sapiens
Source: Enrichr library L1000 Kinase and GPCR Perturbations
Set type: genes differentially expressed after knockdown, knockout, mutation or overexpression of the named gene
Resource: https://clue.io/

Up-regulated or higher (300):
RBBP5, BTNL2, TRIB2, DKFZP434A062, ADAMTS7, DLX2, HUWE1, TLR6, CYP4F2, MLLT3, DDX49, PITX3, ADRB1, TMEM238L, RPL17, PCDHGA3, FTH1P5, TRIM31, HTR3B, CCNG2, TM4SF5, OBSCN, COQ7, RGS7, MYBPC3,
VEGFA, HHLA2, PAX7, VPS53, SCN11A, NPFFR1, KDM4B, ZC3H3, HLA-B, SLC7A4, CYP4A11, HRH3, CEACAM4, LOC100130741, ASB4, GPR4, IDUA, CRYGA, ACTL6B, PPIP5K1, PPIL6, ADAM11, PLEKHA6, PCMT1, COPE,
ELP3, SHMT1, POU2F2, SLC12A5, BMP8A, PLEKHA8P1, NLGN3, MSL1, SMR3B, LINC01711, ZNRF4, BRF1, FBXO42, CAMK2A, KIF5C, CDC42EP2, PJA1, SLC5A2, JUNB, TNIP2, HSD17B7, PIGZ, SPEF1, SBF1, CHAT,
SCNN1B, DCAF11, BOK, FSD1, HMGCR, TSPAN31, UTY, IKZF1, DRD2, KRT35, HOXA11, ARHGEF38, BRSK2, MTHFR, EPHA3, TRAPPC10, PALLD, PDE4DIP, MKRN2, RTL8A, P2RY2, KLK14, CDKN2B, ARHGEF15, NR6A1,
EXTL1, LRRFIP1, GTPBP1, MINDY3, POR, DIABLO, ITPKA, DOP1B, ATP1A2, CCDC134, SMCP, LOC729164, ELF1, PHF24, TSR2, PHF7, GFRA2, CACNA1I, AGPS, NAT8, C12orf43, TAGLN3, PROS1, DNAJB12, TXNRD2,
RPL10, DGKG, RGS6, ECHDC3, TCP1, LRRK1, EDA, CCDC87, GRM8, P2RX6, PADI2, MAP1S, KCNK2, ABCA2, POMT1, CLDN11, ZNF787, RPS6KB2, GCNT1, EPN2, CSNK1D, PRKN, G3BP2, CAPN10, TRIM62,
TRIM37, AMBRA1, OXT, AMN, DRD4, GFI1, COL6A1, SUSD6, GNA12, SOCS2, LANCL1, SCO2, GDF11, DNAJB2, ADGRL3, TOM1L2, HS6ST1, GABRQ, SLC35H1, CNPPD1, VAMP5, RSPH6A, LHX2, C1QL1, GDPD2,
DNM2, ZZEF1, ZNF668, ACTG1, ANKRD28, CRHR2, MAP2K4, ZNF335, PACC1, TRIM17, LIMA1, CCDC70, JUN, PHLDB1, CAMK1G, HEYL, SNF8, NMNAT2, CBLIF, PPP1CA, CPLX2, TMEM59L, LLGL1, LOC100131510, GRIN1,
LYRM9, PLCB2, ROM1, C1orf116, CBFA2T2, GABRB3, GRM3, HAND2, DGCR5, DDIT4, CDKN2D, GNG3, ARNT, MYL12B, CASKIN2, IRF3, STK38, SACK1E, QRSL1, DLGAP2, CROCC, CBLB, USP9X, CDKN1A, LIMK2,
SLC13A4, GRK2, GCKR, GAB1, SQSTM1, ERC2-IT1, PLP2, ESR2, CRTC1, SYNJ2, HPCAL4, PDGFA, KLF17P1, TUBB4A, H2AX, NEU2, CD7, PGLYRP1, SP100, CDC25B, FOXN1, ELP6, DDX42, CHRNB2, CELSR3,
CAMKK2, C22orf31, MYO1A, ATP2A2, HMGB3P1, RPLP2, PHLDA3, PRKAR1B, ZNF76, RAB31, SRSF2, ANKRD11, MINK1, FAM174B, NNAT, TP53TG5, GPX1, MVP, TSC22D3, WDTC1, KCNC1, UBR7, ETFB, SOX4, ERICH1,
SH3TC2, MAST2, ADPRH, SRRT, MAP3K10, SLC28A1, ADARB2, RPL10A, FAM182B, ADGRF1, EDN3, FER1L4, LIN7A, SNCB, PCDHGC3, PTPN21, SH3BP2, SLC12A4, CCDC144A, ZNF768, JAK3, GATAD2A, CAMKV, PPP1R2C, AKAP6

Down-regulated or lower (300):
TRMT61A, SENP5, TXNRD1, PISD, SRSF11, PLGRKT, LCAT, CYP21A2, SAGE1, VPS54, CDC45, ORC2, CBLN1, CDCA3, RCAN3, WT1-AS, LOC100127886, RPS3A, DMAC2L, NKIRAS2, GP6, TAS2R8, MORC1, SH3GLB1, EIF5B,
RPLP0, MRPS27, SYCE1L, NACA2, P2RY10, LARP7, SGF29, MGC4859, MMP27, CASP10, ANKRD7, OR5I1, RPS24, GTPBP10, CYP20A1, MAEA, TIMM17A, ZNF749, IFNAR1, IFNA5, TIMM9, MAPKAPK5-AS1, IL27RA, FANCA, LOC100129361,
MAP3K14, DNTTIP2, ING2, SCNN1D, CRYBB2P1, RND2, ZDHHC6, C8ORF60, CISH, LOC100507619, POLR1E, OCLM, BTN2A1, MLNR, UNKL, ADPGK, FHL2, CERNA1, ACAP2, KHDC4, ATP5MC3, MACF1, MAGEC2, COPS5, TIPIN,
ANAPC13, LINC00472, ENOPH1, CHAF1A, RPS23, HEMK2, NSUN7, UBE3A, KLRD1, WASHC4, NRF1, MBTPS1, CD38, DGKE, GJA4, UBE4B, POSTN, TRMT112, STRA6, RPL39, PPP2R5A, RRS1, EDN1, COLEC10, PVT1,
BRD7, PRO2012, ZNF674, FAM66D, UFC1, AGBL5, AP3M2, RASAL2, KCNN3, KRTAP9-9, NCKIPSD, ADRA1B, ZNF3, NRAS, CRELD2, RPS27, THAP11, APPL1, GSTCD, DENND6B, LINC00115, TRPC6, CCDC22, DCTN5, CXXC4,
BAIAP2L2, OR7A10, CFB, SLC25A31, RPRD1A, DNAH2, ADAM5, POLR2L, INSIG2, GPKOW, KIF2C, SSX2IP, MCM3AP, SLC2A2, ZIM2, ZNF835, FXN, MAGEB1, LOC1720, ANKRD26, RPL23A, RPS18, ZNF267, SLC6A12, HSD17B11,
CDC25C, MCFD2, MRPL9, ZNF214, MSH4, ZNF41, RRH, DPH5, GEMIN2, TRAV8-3, GYG1, H2BC17, POLR2C, ZIC4, PRKCA, B4GALT4, TRIP12, UBE3C, ZNF14, CLEC4E, BAD, TIMM8A, CDK20, JAKMIP2, YY1AP1,
POLR3C, MMS19, CHN1, ZNF287, ACRV1, SPO11, WDCP, ALDH8A1, SLCO5A1, LOC389906, TNNI3K, RAD51D, ELK4, KIAA0509, PRPS1L1, SMYD2, RRP15, TRPM3, FASTKD2, IPO9, TTPAL, USP49, F11, TYW1, DUSP12,
SCFD1, PPP1R8, MRPS14, RPL12, CAD, SEMA6D, ZNF263, CALM2, INO80B, TAS2R7, ACTR3B, H2BC13, GOLGB1, POLR2K, NAA35, FLT3LG, RPL41, RFC4, CCL16, TBXA2R, MTMR7, GRB14, ISG20L2, GNLY, NT5M,
ASPM, TBKBP1, EPB41L2, PA2G4, DNMT3L, GGA2, RANBP1, HNF1A, DIAPH2-AS1, GCAT, WRAP73, EPB41L5, KIAA1549L, TMEM87A, KCTD9, RNF114, TSBP1, FABP2, NEDD8, CRADD, CYP2C19, RPA2, CFAP68, IFNA4, COG2,
PAPOLB, ADCY10, ADGRV1, MYO7B, CEP63, U2SURP, SCLY, CRYZL1, RPS10, TRPC5, METTL17, CLDND1, UPF3A, EZH2, STIL, SERPINB9, SLC15A1, IFNA10, OR2F2, PMF1, GPR107, FASTKD4, MED16, FARP1, SSNA1,
SLC25A1, RPL7A, TAB2, SMG6, SLC2A11, CLCC1, SMC2, HPSE2, LINC00837, STK16, NPRL3, PCDH11X, ING4, RFC5, ZNF343, DHFR, SCN5A, ZNF780B, PIAS1, RNASE4, LYN, MCF2L2, SF3A3, EIF3H, EXTL2

Set: RARG knockdown 96h PC3
